# LJP006 MDAMB231 3H-BMS-345541-10

Organism: Homo sapiens
Source: Enrichr library LINCS L1000 Chem Pert
Set type: genes differentially expressed after treatment with a drug or compound
Resource: https://clue.io/

Up-regulated or higher (31):
LTBP3 BID CA2 C14orf132 RAMP1 RBP1 PLBD1 G0S2 FOS ASNS EPCAM AGA H1-2 LYRM1 IGFBP5 OSBPL9 PDE4B PEG3 RAB31 RAD51C COX7A1 GALNT12 CA12 CLN5 CLIC3
CXCL12 MUC16 HBB DEPTOR CD200 TSPAN13

Down-regulated or lower (134):
CLU UGCG NRG1 EDNRB F3 HNRNPH1 TIPARP FOXC1 SNAI2 DUSP6 MYC SIK1 CDKN1B KRT14 NEFM MAFB RPP38 BTG1 AURKA SERPINB5 FOXJ3 NOTCH2NLA XBP1 SOX9 SERTAD2
MT1H TBP CHD7 SUV39H1 SMAD3 ATF3 ETS2 ZNF12 AKR1C3 NET1 MAFF ARF6 BAMBI FOSL1 DDIT4 BMP2 EIF5 RIN2 MBP FEM1B RLF WEE1 CXCL14 PTHLH LDLR
TNPO1 IGLJ3 GLUL MAT2A ZFP36L2 PIK3R1 KLF4 ZCCHC2 CDCA4 PPP1R15A CDKN2AIP CBR3 GPM6B NRIP1 KRT6B NRN1 CEBPB SLC30A1 PLK2 HMGCS1 JUN FOXO3 SERPINB2 MTF2 INSIG1
ARL4C SLC20A1 PHLDA1 SGK1 DNAJB1 HES1 DYRK2 IER3 FASTKD5 KRT5 ADRB2 TXNIP RBM15 VEGFA KLF10 RHOB GADD45B IER2 TFAP2A NFKBIA KLF6 FABP7 GSPT2 YRDC IGKV4-1
CCNF TOB2 KLHL21 CKS2 PFKFB3 BHLHE40 CXCL13 CALM1 ADNP2 FOXG1 DUSP4 MT1X CDC42EP4 DUSP5 SPRY2 MCL1 NKX3-1 PTPRO BRD2 AHR NUP62 HOXA1 TENT5A TUBA4A ID1
FST IRS2 IER5 TNFAIP3 PLTP PSMD11 CDC25A TACSTD2 CDK5R1
